Set: Y-27632
Species: Homo sapiens
Database: Enrichr library LINCS L1000 Chem Pert Consensus Sigs
Set type: genes differentially expressed after treatment with a drug or compound
Resource: https://maayanlab.cloud/sigcom-lincs/#/Download

Up-regulated or higher (243):
ACOX2, ADGRF5, AHCY, ALG8, ANP32E, AQP1, ASCL1, ASF1B, ASRGL1, ATAD2, ATP1A1, BIRC5, BRCA1, BUB1, C1QBP, CA12, CA2, CACNA2D2, CAD, CALM3, CALR, CASP1, CCDC198, CCNA2, CCNB1,
CCNE2, CCNF, CD200, CD34, CDC20, CDC25A, CDC25B, CDC7, CDCA3, CDH2, CDKN3, CHEK1, CHI3L2, CLDN10, COG7, COL1A2, COL3A1, COPS7A, COX16, CP, CRABP1, CSTA, CX3CL1, CXCL14, CYB561,
DCPS, DCTPP1, DDX1, DDX11, DDX39A, DEPP1, DHFR, DLGAP5, DMD, DNA2, DNAJC9, DNM1L, DNTT, DONSON, DPYD, DSCC1, DTX4, E2F8, ENG, EPCAM, EXT1, FABP5, FABP7, FAH, FANCL,
FAR2, FASN, FBXO5, FCGBP, FEN1, FOXM1, GABRP, GALNT14, GINS1, GINS2, GOLGA8A, GPX3, HAMP, HAT1, HLF, HMMR, HS3ST1, HSD17B11, HSD17B2, HSPA8, ICAM3, ICMT, IFRD2, IGFBP4, IL17RB,
IL6R, IMPA2, ISOC2, JADE2, KCTD12, KIF15, KIF18B, KIF20A, KIF4A, KMO, KRT14, LDB2, LIG1, LMNB1, LMO2, LSM3, LSM7, LTF, LY6E, MAGOHB, MCM10, MCM2, MCM3, MCM4, MCM5,
MCM6, MIS18A, MLEC, MMP7, MRPL12, MRPL15, MRPL4, MSH2, MTERF3, MTHFD1, MUC5B, MYBL2, NASP, NCAPD2, NCAPH, NDC80, NDUFA9, NEK4, NOL11, NOP16, NR2F6, NRCAM, NUP210, NUP62, OAT,
OIP5, PADI2, PAFAH1B3, PAXBP1, PCLAF, PEG3, PFKL, PHB2, PIP4K2B, PIP5K1B, PLEKHJ1, PLK1, PNMA2, POLE2, POLG2, POLR3K, POP5, POSTN, PRC1, PRIM1, PRKD3, PRMT1, PROM1, PTTG1, PXMP2,
RAB27A, RAD51, RAD51AP1, RAD54B, RBBP8, RCN2, RET, RFC2, RFC3, RFC4, RFC5, RGS5, RMI1, RPA3, RPIA, RPS5, RRM1, S100A7, S100A8, S100A9, S100P, SCG2, SDC1, SELL, SHB,
SHCBP1, SLC25A12, SLC27A5, SLC2A4RG, SLC5A6, SLPI, SNRNP25, SNX10, SPC25, SPINK2, ST6GAL1, STEAP3, SUB1, SUMO3, SUV39H1, TBX2, TCTA, TFDP1, TIMELESS, TIMM10, TIMM9, TIPIN, TMEM214, TMT1A, TPBG,
TPX2, TRAP1, TRIP13, TSPAN12, TTK, TUBB6, TYMS, UBE2G2, UBE2S, UNG, UQCRC1, VCAM1, VPS72, VRK1, ZNF512B, ZNF544, ZW10, ZWINT

Down-regulated or lower (244):
ABCC1, ABHD4, ACTC1, ALDH1A3, ALDOB, AMOTL2, ANKRD11, ANXA1, ANXA3, AOC1, APOD, ARG2, ARHGAP29, ARHGEF2, ARPP19, ASNS, ATF3, ATP2B1, AVPI1, AXL, BAG2, BASP1, BHLHE40, BLVRB, BPHL,
BTG1, CCL2, CCL21, CCN1, CCNG2, CD40, CD55, CD81, CDA, CDKN1A, CDKN1C, CFD, CHAC1, CHIC2, CLDN1, COL11A1, COLEC12, CSGALNACT1, CSGALNACT2, CSRP1, CSRP2, CST1, CTH, CTSB, CTSL,
CTTN, CXCL2, CXCL8, CYFIP2, CYP4B1, CYP51A1, DDIT3, DEGS1, DENND5A, DES, DHRS7, DNAJB2, DPYSL3, DUSP5, DUSP6, EGR1, EGR3, EIF1AY, ELOVL5, ETS2, F2RL1, F3, FADS3, FBLN1, FERMT2,
FHL2, FOXF1, G0S2, GADD45A, GATA6, GDF15, GEM, GFPT1, GLIPR1, GMPR, GPR137B, GREM1, GSDME, GSTM3, GULP1, HBEGF, HECA, HERPUD1, HMOX1, HOXC6, HSPB8, IER3, IER5, IFI6, IFRD1,
IGFBP2, IGFBP3, IL10RA, IL1B, IL32, IL7R, INHBA, INPP4B, ISG15, ISG20, ITGA5, ITGAM, JUNB, KDM5D, KLK11, LAMB3, LARP6, LEF1, LGALS1, LHFPL2, LIF, LMO4, LRRC8D, MAF, MAMLD1,
MAP1LC3B, MAP4K4, MATN2, MEIS2, MICA, MICAL2, MKNK2, MMP1, MOCOS, MXI1, MYH11, MYO6, NAV3, NCF2, NDRG1, NOTCH2, NPC1, NR4A1, NR4A2, NUPR1, OLFM4, OPN3, PAGE4, PALLD, PAPSS1,
PAWR, PDGFA, PDGFC, PHF20, PHLDA1, PHLDA2, PHYH, PLA2G2A, PLAU, PLAUR, PMAIP1, PMEPA1, PPP3CA, PRKACB, PRSS8, PSAP, PSAT1, PTGDS, PTP4A1, RAB29, RAB32, RAB9A, RAP2B, RAPGEF2, RBPJ,
RDH11, REG1A, RELB, RGS10, RHOF, RIPK2, RNF11, RNH1, ROBO1, RPS4Y1, RRAS, RTN4, S100A10, S100A2, S100A6, SARAF, SAT1, SCD, SEMA3A, SEMA3C, SERINC1, SERINC5, SERPINE2, SFRP4, SH3BGR,
SHTN1, SLC12A2, SLC38A1, SLC38A2, SLC3A2, SLC7A11, SNAP23, SPINK1, SPOCK1, SQSTM1, STC1, STC2, STK26, SYT1, TBC1D9, TBX3, TFF3, TGFBI, THBS4, TMBIM1, TMEM131, TMEM158, TOB1, TPD52L1, TPSAB1,
TPSB2, TRIB3, TSC22D2, TSPAN8, TUBB2A, TUFT1, TXNRD1, UBE2B, UFM1, VEGFC, VPREB3, WASHC4, WLS, YPEL5, ZBTB18, ZFP36L1, ZMAT3, ZNF185, ZNF532
